Organism: Homo sapiens
Source: Enrichr library HDSigDB Human 2021
Set type: gene signatures collected for Huntington's disease research
Resource: https://www.hdinhd.org/

Genes (1010):
AAMP, AARS1, ABCC1, ABCC6, ABHD18, ABHD4, ABLIM3, ACADVL, ACE, ACHE, ACOT1, ACOT2, ACSBG1, ACSS2, ACTG1, ADGRG1, ADM, ADM2, ADORA2A, AFAP1L1, AFG2B, AGAP1, AGL, AGO4, AGPAT4,
AIG1, AK4, AK4P3, AKAP3, AKAP8L, AKR1A1, AKR1B10, AKR1B15, ALDH1L2, ALDOA, ALDOC, ALKBH5, AMHR2, AMOTL2, AMPD3, AMZ2, ANGPTL6, ANKRD37, ANTXR2, ANXA2, ANXA2P2, ANXA4, ANXA5, ANXA7, APBA3,
APLP1, APP, APRT, AQP3, ARFGAP3, ARHGAP12, ARHGDIB, ARHGEF10L, ARHGEF2, ARID5A, ARL13B, ARMH4, ASCC2, ASTN2, ATF3, ATF4, ATF6, ATG101, ATG12, ATG13, ATG14, ATG9A, ATP2A3, ATP5F1D, ATP5F1E,
ATP5F1EP2, ATP6V0C, ATP6V0D1, ATP6V1B2, ATP6V1D, ATP6V1F, ATP6V1G1, ATP8B2, ATXN2L, AVIL, AVPI1, BAHCC1, BBC3, BCAR1, BCAS3, BCKDHA, BCL2L1, BCO1, BDKRB2, BEND6, BEX3, BHLHE40, BHLHE41, BLVRB, BMP2K,
BNIP1, BNIP3, BNIP3L, BRD4, BRI3, BSDC1, BSG, BTG1, BTG2, C3, CA12, CA6, CACNB1, CACNG3, CALCOCO1, CALD1, CALY, CAPG, CAPN10, CAPN2, CAPNS1, CAPNS2, CARD19, CARHSP1, CASP6,
CAT, CCDC184, CCL5, CCN1, CCNG2, CCNI, CCRL2, CD151, CD274, CD40, CD63, CD74, CD81, CD82, CDA, CDC40, CDC42EP1, CDHR1, CDKN1A, CDKN2A, CDS2, CDSN, CEBPB, CEP170B, CERCAM,
CFAP36, CHAC1, CHCHD10, CHCHD6, CHMP2A, CHURC1-FNTB, CIAO2B, CIART, CISH, CITED2, CLDN23, CLIC1, CLN5, CLN8, CLU, CMIP, CNN2, CNPPD1, COMMD7, COPE, COQ9, COX4I2, COX5B, COX6A1, COX6A2,
COX7A1, COX7A2L, COXFA4L2, CPE, CPEB4, CREBRF, CRELD1, CRHBP, CRY2, CRYZ, CSRNP1, CSRP1, CSRP2, CSTB, CTSA, CTSB, CTSD, CTSZ, CXCL1, CXCL10, CXCL2, CXCL3, CYB5R1, CYB5R3, CYFIP2,
CYSTM1, DAAM1, DBNDD1, DDAH2, DDIT3, DDIT4, DDR1, DDRGK1, DEDD2, DENND5A, DERL1, DGAT2, DGKH, DHRS7, DIPK2A, DIRAS1, DLG4, DMTN, DNAJB1, DNAJB12, DNAJC16, DNAJC5, DNAL4, DUSP1, DUSP10,
DUSP14, DUSP3, DUSP4, DUSP5, DUSP8, DYRK1B, DYSF, EAF1, ECEL1, ECI2, EEF2, EEF2K, EFCC1, EGLN1, EGLN3, EGR2, EHD1, EIF3C, EIF3CL, EIF3D, EIF3H, EIF4B, EIF4EBP1, ELOB, EML2,
EMP3, ENDOG, ENO1, ENO2, ENTPD3, EPHX1, EPM2A, EPRS1, EPS8L2, ERBB3, ERF, ERO1A, ESD, ETNK2, ETS2, EVI5L, EXOC3L2, EXTL1, FA2H, FABP3, FADS3, FAM114A2, FAM162A, FAM171A1, FAM171B,
FAM219A, FAM50A, FAM53C, FAU, FBLIM1, FBXO25, FBXO42, FCGRT, FDFT1, FETUB, FEZ2, FFAR4, FLCN, FLNB, FLNC, FLOT1, FNTB, FOS, FOSB, FOSL2, FOXO3, FRMD6, FSTL3, FTH1, FTL,
FXYD6, FXYD6P3, GAA, GAB2, GAB4, GABARAP, GABARAPL1, GABARAPL3, GADD45A, GADD45G, GAK, GALK1, GALNT15, GAP43, GAPDH, GDAP1L1, GDF15, GEM, GHITM, GLIPR2, GLRX, GNA12, GNG5, GNG5B, GNS,
GOT1, GPI, GPR137B, GPR19, GPX4, GREB1, GRHL2, GRHPR, GRINA, GRN, GSN, GSTM1, GSTM2, GSTM5, GSTP1, GTPBP2, GUCA1A, GUCA1ANB-GUCA1A, GYS1, H2AC18, H2AC19, H2BC5, HAGH, HAX1, HBP1,
HCFC1R1, HCN1, HDAC5, HDDC2, HERPUD1, HEXB, HGS, HID1, HIGD1A, HIGD2A, HIGD2B, HIKESHI, HILPDA, HK1, HK2, HMGCL, HMOX1, HPRT1, HPSE, HS1BP3, HSD3B7, HSPA2, HSPA5, HSPA8, HSPA9,
HSPB8, HVCN1, ID1, IER3, IER5L, IFNAR2, IFT122, IFT172, IGF2BP2, IGFBP2, IGFBP6, IGSF23, IL10RB, IL34, IL6ST, IMMP2L, ING2, INSIG2, INTS12, IQCB1, IQSEC2, IRAK2, IRF5, IRGQ, ISG15,
ISG20, ITGA2, ITGA3, ITPK1, JADE3, JAK2, JMJD6, JPH3, JUN, JUND, KBTBD11, KCTD13, KDELR3, KDM3A, KDM4A, KDM4B, KDM5B, KDM6B, KDM7A, KHNYN, KIF21B, KIF3A, KIF3C, KLC3, KLC4,
KLF5, KLF6, KLF9, KLHL24, KMT2E, KSR1, LAMA4, LAMC2, LAMP1, LCK, LCOR, LDHA, LEPROTL1, LGALS1, LGALS3, LGALS8, LGI1, LHFPL2, LIF, LINS1, LITAF, LIX1L, LMNA, LONP1, LPIN1,
LRP5, LRRC8A, LRRFIP2, LSM10, LSP1, LYRM1, MAF1, MAFF, MAFK, MAMDC2, MAML2, MAN2B2, MANBAL, MAP1LC3A, MAP1LC3B, MAP1LC3B2, MAP2K1, MAP3K14, MAP4, MAP6D1, MAPK3, MAPK8IP1, MAPK8IP3, MAPRE3, MARCHF9,
MASP1, MCAM, MCRIP1, MCUB, MDM2, ME1, MEA1, MEAK7, MED15, MEGF10, METTL15, METTL15P1, METTL27, MFGE8, MGARP, MIB2, MICAL2, MICU1, MIDEAS, MIEN1, MIF, MKRN1, MKRN4P, MMP11, MMP19,
MMP9, MN1, MNT, MPP2, MR1, MRGPRF, MRI1, MROH1, MRPL24, MSN, MST1R, MT1X, MT2A, MTHFD1L, MTLN, MTMR7, MVP, MXD4, MXI1, MXRA8, MYADM, MYH7B, MYH9, MYL6, MYO7A,
NAA80, NACAD, NAGA, NAGLU, NAIP, NAMPT, NARF, NARS1, NAT9, NAXE, NBR1, NCBP2AS2, NCOA3, NDEL1, NDRG1, NDRG2, NDRG4, NDUFAF7, NDUFV3, NECTIN2, NECTIN4, NENF, NEU1, NEURL1, NFE2L1,
NFE2L2, NFIL3, NFKB2, NFKBIA, NFKBIB, NFYB, NIBAN1, NIPAL3, NKAIN1, NMT1, NOP53, NOTCH3, NPC1, NPC2, NRIP2, NUB1, NUDT18, NUMBL, NUPR1, NXF2, NXF2B, NXPH4, OASL, ODAD4, ODR4,
OIT3, ORMDL3, OSBPL2, OSBPL9, OSER1, OSGIN1, OTOP1, OTUD3, OXA1L, P2RX4, P4HA1, P4HA2, P4HB, PADI3, PAFAH1B3, PAPSS1, PAQR3, PARD6A, PCGF5, PDCD2L, PDCD4, PDK1, PDLIM7, PDXP, PDZK1IP1,
PEF1, PER1, PEX14, PFKL, PFKP, PGAM1, PGAM4, PGK1, PGM1, PGM2, PGP, PHGDH, PHLDA1, PI4K2A, PIK3CB, PIK3IP1, PINK1, PIP4P1, PKM, PKP2, PLA2G12A, PLA2G2E, PLAT, PLAUR, PLBD2,
PLCD3, PLD3, PLEKHA2, PLEKHB2, PLEKHM2, PLEKHO1, PLIN2, PLIN3, PLK3, PLOD2, PLTP, PMM1, PNRC1, POLD4, POLR1C, POMC, POR, PORCN, POU6F2, PPARD, PPARG, PPME1, PPP1R13L, PPP1R15A, PPP1R3B,
PPP1R3C, PPP1R3F, PPP2R1A, PRDM10, PRELID1, PRELID2, PRKAR1A, PRKCI, PRKCZ, PRKG2, PRMT2, PRND, PRNP, PRPH, PRR13, PRR9, PRUNE2, PSAP, PSEN2, PSMD8, PTGES, PTGR1, PTGS1, PTPN21, PTPN23,
PTPRD, PTPRF, PTPRT, PTTG1IP, PVR, PVT1, PXN, PYCR1, PYGL, RAB11FIP5, RAB27A, RAB2B, RAB31, RAB7A, RABAC1, RACK1, RAP1B, RAP1BL, RASA4, RASA4B, RASL11A, RASSF1, RBMS2, RBP4, RBPJ,
RBPMS, RCAN1, RCN3, REEP2, RELA, RELB, RENBP, RFTN1, RGS4, RHBDD1, RHBDF2, RHOBTB1, RHOC, RHOQ, RHOU, RHOV, RIN1, RING1, RIPOR1, RIT1, RLF, RND1, RNF11, RNF126, RNF157,
RNF185, RNF19A, RNF208, RNF217, RNH1, RORC, RPH3AL, RPL10A, RPL12, RPL13, RPL13A, RPL15, RPL17, RPL18, RPL18A, RPL19, RPL23, RPL26, RPL26L1, RPL28, RPL3, RPL31, RPL32, RPL36, RPL5,
RPL8, RPLP0, RPLP0P6, RPLP1, RPLP2, RPS10, RPS12, RPS14, RPS15, RPS16, RPS18, RPS19, RPS21, RPS23, RPS24, RPS27, RPS27A, RPS3, RPS4X, RPS5, RPS6, RPS7, RPS9, RPSA, RPSA2,
RRAGA, RRAS, RSPH1, RSPH9, RUBCN, RUNX2, RUVBL2, S100A10, S100A11, SAMD4A, SAMTOR, SAP30, SARAF, SARS1, SAT1, SBF1, SCG2, SCG5, SCPEP1, SCT, SDC3, SEL1L, SELENBP1, SELENOK, SELENOW,
SEMA4G, SEMA6B, SEPTIN5, SERINC2, SERINC3, SERPINE1, SERTAD1, SESN2, SGMS2, SGPL1, SH2D3C, SH3BGRL3, SHISA5, SIL1, SIRT2, SLC15A4, SLC16A3, SLC1A7, SLC23A2, SLC25A1, SLC27A1, SLC2A1, SLC2A14, SLC2A3, SLC37A4,
SLC38A7, SLC39A3, SLC3A2, SLC41A2, SLC41A3, SLC44A1, SLC46A3, SLC6A9, SLC7A11, SLC7A3, SLC7A5, SLC8B1, SLIT1, SLU7, SMARCA2, SMIM14, SNCB, SNCG, SNHG16, SNHG6, SNHG7, SNX9, SOAT1, SOD1, SPG21,
SPIDR, SPRED2, SPRYD3, SPTB, SQSTM1, SRA1, SREBF2, SRXN1, SSH1, SSPOP, ST3GAL1, STAC2, STAM, STARD5, STAT6, STBD1, STC2, STK24, STK40, STMN4, STMP1, STOM, STX11, STX6, STX7,
SULT4A1, SYBU, SYF2, SYN1, SYNGR1, SYNJ2, SYS1, TADA3, TAGLN2, TANC1, TAX1BP1, TBC1D20, TBC1D9B, TBL2, TBX1, TCF25, TCP11L2, TENM4, TEX264, TFE3, TGFB1I1, TH, THRA, THSD7A, TICAM1,
TIMP2, TLCD3A, TM9SF4, TMC7, TMED9, TMEM151A, TMEM192, TMEM198, TMEM43, TMEM53, TMEM63A, TMEM63C, TMEM71, TMOD1, TMUB1, TNFAIP2, TNFAIP3, TNFRSF12A, TNIP1, TNNC1, TOLLIP, TOM1, TP53, TP53INP1, TPD52,
TPI1, TPPP3, TPT1, TPT1P8, TRAF3IP3, TRAPPC6A, TRIB3, TRIM16, TRIM16L, TRIM47, TRIM66, TRIOBP, TSKU, TSPYL1, TSPYL6, TTC12, TTC39C, TTYH2, TUBB2A, TUBB2B, TUBB6, TUSC3, UAP1L1, UBA52, UBALD1,
UBALD2, UBAP1, UBB, UBC, UBE2E2, UBE2G2, UBE2H, UBTD1, UCKL1, UFL1, UFSP2, ULK1, UNC5B, UPP1, UQCRQ, USF2, USP22, USP30, VAT1, VCL, VCPKMT, VEGFA, VEGFC, VGF, VHL,
VMA22, VPS11, VPS18, VPS37B, VPS37C, VWA1, WARS1, WBP2, WDR54, WFS1, WHAMM, WIPI1, WIPI2, WNT11, WSB2, WWTR1, XPNPEP1, YIF1B, YPEL2, YPEL3, YPEL5, YWHAG, ZBTB21, ZBTB7B, ZC3H10,
ZFAND2A, ZFAND3, ZFAS1, ZFP36, ZNF394, ZNF395, ZNF777, ZSCAN2, ZSWIM4, ZYX

Set: Genes Up-Regulated In Neuro2a Htt72Q (72Q-ni+72Q-i) Vs Htt25Q (25Q-ni) PMID28743452
Study: PMID:28743452
